Gene list: MGS771 Murine age13wk gastroc mdx v WT E-MEXP-1623
Species: Mus musculus
Database: Enrichr library SysMyo Muscle Gene Sets
Study: E-MEXP-1623
Set type: genes differentially expressed in disease samples or models against controls
Resource: http://sys-myo.rhcloud.com/

Up-regulated or higher (117):
Mest Ing1 Ankrd1 Itm2a Haus8 Postn Gm8186 Sln Gpx8 Mmp14 Islr Micu2 Bhlhb9 Actn2 Il18 Eid1 Bgn Mier3 Chrna1 Atp6ap2 Dock7 Clec7a Slc8b1 Ppm1m Myom3
Col5a2 Tbx4 Phka2 Mfap5 Bcam Col14a1 Copg2 Mmp2 Igdcc4 Rnh1 Maged2 Dok1 Col6a2 Gpsm2 Nnt Prg4 Arl6ip5 2310022B05Rik Mybpc1 Ssr1 Ctss Gml2 Lox S100a4 Fat1
Cd81 Casp4 Rap1gap2 Rab13 Ctsk Snai2 Aph1a Zdbf2 Mpeg1 Tmem176b Sh3pxd2b Peg3 Mgp Col3a1 Fxyd6 Chrnb1 Atp1b3 App Faap20 Sypl2 Nav3 Gprc5c Ap2b1 Spg21 Armcx2
Itgb1bp2 Fap Cdc50b Snx7 Psmg4 Tmem176a Ttc9 Egfr Col8a1 Chst14 Stk17b Fbln7 Pdia6 Ifi27 Exoc3l4 H19 Serpinh1 Atf3 Sulf2 Pdgfrl Cthrc1 Eif1a Ahnak2 Loxl1 Runx1
Adamts2 Anxa4 Mt3 S100a13 Igf2 Mt2 Cyb5r3 Capns1 Adamtsl5 H2-Eb1 Zdhhc24 Col6a3 Laptm4a Pdlim4 Mxra8 Ppic Ndfip1
